Gene list: CPC014 PC3 6H-ei-332-10.0
Species: Homo sapiens
Database: Enrichr library LINCS L1000 Chem Pert
Set type: genes differentially expressed after treatment with a drug or compound
Resource: https://clue.io/

Up-regulated or higher (115):
- FRY (FRY microtubule binding protein)
- UBQLN2 (ubiquilin 2)
- REEP5 (receptor accessory protein 5)
- ADH5 (alcohol dehydrogenase 5 (class III), chi polypeptide)
- APEH (acylaminoacyl-peptide hydrolase)
- ZP2 (zona pellucida glycoprotein 2)
- CAPRIN1 (cell cycle associated protein 1)
- APOE (apolipoprotein E)
- EMC7 (ER membrane protein complex subunit 7)
- AMDHD2 (amidohydrolase domain containing 2)
- MNAT1 (MNAT1 component of CDK activating kinase)
- C5 (complement C5)
- KLHL26 (kelch like family member 26)
- ANXA11 (annexin A11)
- HSD17B11 (hydroxysteroid 17-beta dehydrogenase 11)
- DCAF11 (DDB1 and CUL4 associated factor 11)
- ENDOU (endonuclease, poly(U) specific)
- CCHCR1 (coiled-coil alpha-helical rod protein 1)
- RAB11FIP2 (RAB11 family interacting protein 2)
- MEIS3P1 (Meis homeobox 3 pseudogene 1)
- EIF1AX (eukaryotic translation initiation factor 1A X-linked)
- NCR3 (natural cytotoxicity triggering receptor 3)
- ASRGL1 (asparaginase and isoaspartyl peptidase 1)
- ADCYAP1 (adenylate cyclase activating polypeptide 1)
- NFATC3 (nuclear factor of activated T cells 3)
- PTK2B (protein tyrosine kinase 2 beta)
- ATP6V1E1 (ATPase H+ transporting V1 subunit E1)
- BAG4 (BAG cochaperone 4)
- NOS3 (nitric oxide synthase 3)
- CUL9 (cullin 9)
- CCL25 (C-C motif chemokine ligand 25)
- CDHR1 (cadherin related family member 1)
- PKLR (pyruvate kinase L/R)
- SMNDC1 (survival motor neuron domain containing 1)
- ADRA2A (adrenoceptor alpha 2A)
- GZMH (granzyme H)
- BLTP2 (bridge-like lipid transfer protein family member 2)
- REEP4 (receptor accessory protein 4)
- EPHX2 (epoxide hydrolase 2)
- TRAPPC3 (trafficking protein particle complex subunit 3)
- KIF5C (kinesin family member 5C)
- MAIP1 (matrix AAA peptidase interacting protein 1)
- GYG2 (glycogenin 2)
- PAN2 (poly(A) specific ribonuclease subunit PAN2)
- CPD (carboxypeptidase D)
- NPM1 (nucleophosmin 1)
- PRCP (prolylcarboxypeptidase)
- ERLIN1 (ER lipid raft associated 1)
- AKR1B1 (aldo-keto reductase family 1 member B)
- FBXL12 (F-box and leucine rich repeat protein 12)
- CCDC59 (coiled-coil domain containing 59)
- ANP32A (acidic nuclear phosphoprotein 32 family member A)
- AP2S1 (adaptor related protein complex 2 subunit sigma 1)
- MAP2K2 (mitogen-activated protein kinase kinase 2)
- RAD51C (RAD51 paralog C)
- TRIB3 (tribbles pseudokinase 3)
- NBR1 (NBR1 autophagy cargo receptor)
- RRAGA (Ras related GTP binding A)
- ARID5B (AT-rich interaction domain 5B)
- CRYGC (crystallin gamma C)
- ZNRF4 (zinc and ring finger 4)
- CBLL1 (Cbl proto-oncogene like 1)
- KCNK5 (potassium two pore domain channel subfamily K member 5)
- JPT2 (Jupiter microtubule associated homolog 2)
- SNCA (synuclein alpha)
- MTMR7 (myotubularin related protein 7)
- JUN (Jun proto-oncogene, AP-1 transcription factor subunit)
- RREB1 (ras responsive element binding protein 1)
- LRPAP1 (LDL receptor related protein associated protein 1)
- TMEM97 (transmembrane protein 97)
- HECW1 (HECT, C2 and WW domain containing E3 ubiquitin protein ligase 1)
- CASP6 (caspase 6)
- SOX11 (SRY-box transcription factor 11)
- C11orf71 (chromosome 11 open reading frame 71)
- ARHGAP12 (Rho GTPase activating protein 12)
- NPEPL1 (aminopeptidase like 1)
- EPOR (erythropoietin receptor)
- CDH3 (cadherin 3)
- C2CD5 (C2 calcium dependent domain containing 5)
- CRYGB (crystallin gamma B)
- ACTG1 (actin gamma 1)
- ADAM11 (ADAM metallopeptidase domain 11)
- PHKB (phosphorylase kinase regulatory subunit beta)
- ADRA2B (adrenoceptor alpha 2B)
- ATP1A1 (ATPase Na+/K+ transporting subunit alpha 1)
- BLMH (bleomycin hydrolase)
- CROCC (ciliary rootlet coiled-coil, rootletin)
- ZWINT (ZW10 interacting kinetochore protein)
- LAMA2 (laminin subunit alpha 2)
- DBH (dopamine beta-hydroxylase)
- CAV2 (caveolin 2)
- TRIM13 (tripartite motif containing 13)
- HDGFL3 (HDGF like 3)
- ZNF839 (zinc finger protein 839)
- URI1 (URI1 prefoldin like chaperone)
- KLF3-AS1 (KLF3 antisense RNA 1)
- AURKA (aurora kinase A)
- ARHGAP25 (Rho GTPase activating protein 25)
- RPA1 (replication protein A1)
- CAPG (capping actin protein, gelsolin like)
- ADCY2 (adenylate cyclase 2)
- HNRNPAB (heterogeneous nuclear ribonucleoprotein A/B)
- RBM15B (RNA binding motif protein 15B)
- CFH (complement factor H)
- UBE2C (ubiquitin conjugating enzyme E2 C)
- CASKIN2 (CASK interacting protein 2)
- FBXO9 (F-box protein 9)
- DPM2 (dolichyl-phosphate mannosyltransferase subunit 2, regulatory)
- FFAR3 (free fatty acid receptor 3)
- ZNF84 (zinc finger protein 84)
- ATP5F1D (ATP synthase F1 subunit delta)
- CEP76 (centrosomal protein 76)
- CDH6 (cadherin 6)
- SYNGR3 (synaptogyrin 3)
- ATP2B1 (ATPase plasma membrane Ca2+ transporting 1)

Down-regulated or lower (54):
ATP5PO, C2orf72, ABHD5, ERBIN, ANGEL2, DCK, BABAM2, BBS4, DNAH3, NUP133, MELK, EPS8L2, NPAS2, DNPH1, DYNC2LI1, ITIH4, CCL8, ATP8A2, ID4, CEACAM5, ADCY9, HSP90AA1, CNTFR, ATXN2, LINC01565,
DNASE2, YWHAH-AS1, ARL3, CALD1, KNG1, FKBP1A, CPS1, DSP, IL13RA1, FERMT2, CDC16, GRN, COPZ1, TP53BP2, HTATSF1, PRPF18, ASIC1, COL18A1, EPHB1, ATN1, CDO1, ARHGAP15, BCLAF1, HSPH1, CHD3,
GALNT10, ELK4, CIAPIN1, CAPN9
